# LJP005 HA1E 24H-NU-7441-10

Organism: Homo sapiens
Source: Enrichr library LINCS L1000 Chem Pert
Set type: genes differentially expressed after treatment with a drug or compound
Resource: https://clue.io/

Up-regulated or higher (100):
- ABCC3 (ATP binding cassette subfamily C member 3)
- ABHD11 (abhydrolase domain containing 11)
- ADGRG2 (adhesion G protein-coupled receptor G2)
- AGTR1 (angiotensin II receptor type 1)
- AHNAK2 (AHNAK nucleoprotein 2)
- AKR1B1 (aldo-keto reductase family 1 member B)
- AKR1B10 (aldo-keto reductase family 1 member B10)
- AKR7A3 (aldo-keto reductase family 7 member A3)
- AMDHD2 (amidohydrolase domain containing 2)
- APLP2 (amyloid beta precursor like protein 2)
- BCL6 (BCL6 transcription repressor)
- BMP4 (bone morphogenetic protein 4)
- C14orf132 (chromosome 14 open reading frame 132)
- CAMK2N1 (calcium/calmodulin dependent protein kinase II inhibitor 1)
- CCDC85B (coiled-coil domain containing 85B)
- CCN3 (cellular communication network factor 3)
- CCNG2 (cyclin G2)
- CD44 (CD44 molecule (IN blood group))
- CDO1 (cysteine dioxygenase type 1)
- CEBPD (CCAAT enhancer binding protein delta)
- CHEK2 (checkpoint kinase 2)
- CHGB (chromogranin B)
- CLEC3B (C-type lectin domain family 3 member B)
- CLU (clusterin)
- CPS1 (carbamoyl-phosphate synthase 1)
- CTSD (cathepsin D)
- CX3CR1 (C-X3-C motif chemokine receptor 1)
- CXADR (CXADR cell adhesion molecule)
- DDX3Y (DEAD-box helicase 3 Y-linked)
- DKFZP586I1420 (uncharacterized protein DKFZp586I1420)
- DNASE1L3 (deoxyribonuclease 1L3)
- DUSP4 (dual specificity phosphatase 4)
- DUSP6 (dual specificity phosphatase 6)
- EIF1AY (eukaryotic translation initiation factor 1A Y-linked)
- FAM50A (family with sequence similarity 50 member A)
- FDFT1 (farnesyl-diphosphate farnesyltransferase 1)
- FYCO1 (FYVE and coiled-coil domain autophagy adaptor 1)
- FYN (FYN proto-oncogene, Src family tyrosine kinase)
- G6PD (glucose-6-phosphate dehydrogenase)
- GABARAPL1 (GABA type A receptor associated protein like 1)
- GATA3 (GATA binding protein 3)
- GLRX (glutaredoxin)
- GOLGA8H (golgin A8 family member H)
- GPNMB (glycoprotein nmb)
- GPR37 (G protein-coupled receptor 37)
- GSTZ1 (glutathione S-transferase zeta 1)
- HBB (hemoglobin subunit beta)
- HERC5 (HECT and RLD domain containing E3 ubiquitin protein ligase 5)
- HLA-B (major histocompatibility complex, class I, B)
- HLA-C (major histocompatibility complex, class I, C)
- HOXA5 (homeobox A5)
- HSD17B2 (hydroxysteroid 17-beta dehydrogenase 2)
- ID2 (inhibitor of DNA binding 2)
- IER5 (immediate early response 5)
- IFI27 (interferon alpha inducible protein 27)
- IFI44L (interferon induced protein 44 like)
- IFI6 (interferon alpha inducible protein 6)
- IFIT1 (interferon induced protein with tetratricopeptide repeats 1)
- IFIT2 (interferon induced protein with tetratricopeptide repeats 2)
- IFITM1 (interferon induced transmembrane protein 1)
- INSIG1 (insulin induced gene 1)
- ISG15 (ISG15 ubiquitin like modifier)
- KCNJ2 (potassium inwardly rectifying channel subfamily J member 2)
- KDM5D (lysine demethylase 5D)
- KDSR (3-ketodihydrosphingosine reductase)
- LAGE3 (L antigen family member 3)
- LGALS3 (galectin 3)
- MAN1C1 (mannosidase alpha class 1C member 1)
- MAP4K4 (mitogen-activated protein kinase kinase kinase kinase 4)
- MTUS1 (microtubule associated scaffold protein 1)
- NAMPT (nicotinamide phosphoribosyltransferase)
- NEAT1 (nuclear paraspeckle assembly transcript 1)
- NELL2 (neural EGFL like 2)
- NPC1 (NPC intracellular cholesterol transporter 1)
- NUDCD3 (NudC domain containing 3)
- OAS1 (2'-5'-oligoadenylate synthetase 1)
- OASL (2'-5'-oligoadenylate synthetase like)
- OLFM1 (olfactomedin 1)
- OSR2 (odd-skipped related transciption factor 2)
- PAPSS2 (3'-phosphoadenosine 5'-phosphosulfate synthase 2)
- PMAIP1 (phorbol-12-myristate-13-acetate-induced protein 1)
- PPL (periplakin)
- PTPRO (protein tyrosine phosphatase receptor type O)
- RPS5 (ribosomal protein S5)
- SAT1 (spermidine/spermine N1-acetyltransferase 1)
- SCG5 (secretogranin V)
- SCGB2A1 (secretoglobin family 2A member 1)
- SCML1 (Scm polycomb group protein like 1)
- SPRY2 (sprouty RTK signaling antagonist 2)
- SQOR (sulfide quinone oxidoreductase)
- STX1A (syntaxin 1A)
- TBC1D15 (TBC1 domain family member 15)
- TFAP2A (transcription factor AP-2 alpha)
- TGFBR3 (transforming growth factor beta receptor 3)
- TIMP2 (TIMP metallopeptidase inhibitor 2)
- TPP1 (tripeptidyl peptidase 1)
- TRAPPC6A (trafficking protein particle complex subunit 6A)
- UQCRQ (ubiquinol-cytochrome c reductase complex III subunit VII)
- VAT1 (vesicle amine transport 1)
- VDAC1 (voltage dependent anion channel 1)

Down-regulated or lower (107):
ABCE1 ADGRG1 AKAP12 ALCAM ALDH1A1 ALDH1A3 AMD1 AQP3 ASNS ATF5 BCAT1 BICC1 CALD1 CASP10 CCDC86 CCL2 CCND2 CD200 CDH2 CDH6 CDK2AP1 CFLAR CLIC4 CREB1 CXCL9
DDX10 DDX21 DLK1 DPYSL3 EDN1 EGF FABP5 FGFBP1 FHL1 FKBP11 FKBP14 FOLR1 GALNT3 GBP1 GLIPR1 GLS GUCY1A1 HOPX IFT57 IGFBP3 IGKC IGKV1-5 INPP4B JCHAIN KIF5B
KRT14 LAMC1 LAMC2 LGR5 LOC100505650 LPL LRIG1 LYZ MAGEA3 MAPK13 MARS1 MBNL1 MFAP5 MLLT11 MTHFD2 MTMR2 MYH10 NEK7 NOP16 NPM1 NPTX2 ODC1 P3H2 PKIG POSTN
PRAME PYCR1 RAB4A REXO2 RRP15 SCEL SERPINB2 SFRP1 SLC25A14 SLC35F2 SLC39A14 SLPI SPRR1A SPRR1B SPRR2B SRPRB STK10 TARP TBL1XR1 TGFBI TM4SF1 TNS1 TPM1 TPM4 TSPYL5
WFDC2 XBP1 XIST YME1L1 YWHAE ZBED2 ZYX
